# fusidic acid-5353

Organism: Homo sapiens
Source: Harmonizome dataset CMAP Signatures of Differentially Expressed Genes for Small Molecules
Set type: small molecule perturbation
Association: gene-small molecule associations by differential expression of gene following small molecule perturbation
Measurement: gene expression by microarray

Increased expression (99):
- AP2A2 (adaptor related protein complex 2 subunit alpha 2)
- APC (APC regulator of Wnt signaling pathway)
- APOC1 (apolipoprotein C1)
- ARHGEF10L (Rho guanine nucleotide exchange factor 10 like)
- ARID1A (AT-rich interaction domain 1A)
- ARSB (arylsulfatase B)
- ATG10 (autophagy related 10)
- ATM (ATM serine/threonine kinase)
- ATP11A (ATPase phospholipid transporting 11A)
- ATP7B (ATPase copper transporting beta)
- ATP8B2 (ATPase phospholipid transporting 8B2)
- B4GALT7 (beta-1,4-galactosyltransferase 7)
- BHLHE40 (basic helix-loop-helix family member e40)
- CACNA1D (calcium voltage-gated channel subunit alpha1 D)
- CACNA1I (calcium voltage-gated channel subunit alpha1 I)
- CASKIN2 (CASK interacting protein 2)
- CCNO (cyclin O)
- CD47 (CD47 molecule)
- CDON (cell adhesion associated, oncogene regulated)
- CEACAM6 (CEA cell adhesion molecule 6)
- CES2 (carboxylesterase 2)
- CLCF1 (cardiotrophin like cytokine factor 1)
- CLMN (calmin)
- COL4A1 (collagen type IV alpha 1 chain)
- CRY2 (cryptochrome circadian regulator 2)
- CTDP1 (CTD phosphatase 1)
- DBNDD1 (dysbindin domain containing 1)
- DOK1 (docking protein 1)
- EIF1 (eukaryotic translation initiation factor 1)
- EMC1 (ER membrane protein complex subunit 1)
- EML2 (EMAP like 2)
- ERN2 (endoplasmic reticulum to nucleus signaling 2)
- F2R (coagulation factor II thrombin receptor)
- FBXO9 (F-box protein 9)
- FGD1 (FYVE, RhoGEF and PH domain containing 1)
- GABRB2 (gamma-aminobutyric acid type A receptor subunit beta2)
- GATA2 (GATA binding protein 2)
- GLYR1 (glyoxylate reductase 1 homolog)
- GNAO1 (G protein subunit alpha o1)
- H2AC14 (H2A clustered histone 14)
- HNMT (histamine N-methyltransferase)
- HSD17B11 (hydroxysteroid 17-beta dehydrogenase 11)
- IKZF5 (IKAROS family zinc finger 5)
- INSR (insulin receptor)
- ITFG2 (integrin alpha FG-GAP repeat containing 2)
- ITGB5 (integrin subunit beta 5)
- KCNG1 (potassium voltage-gated channel modifier subfamily G member 1)
- LBX1 (ladybird homeobox 1)
- LMAN1 (lectin, mannose binding 1)
- LMNA (lamin A/C)
- LRCH4 (leucine rich repeats and calponin homology domain containing 4)
- LRRC20 (leucine rich repeat containing 20)
- LSS (lanosterol synthase)
- LTBP4 (latent transforming growth factor beta binding protein 4)
- MAPT (microtubule associated protein tau)
- MBTD1 (mbt domain containing 1)
- MEAK7 (MTOR associated protein MEAK7)
- MMP25 (matrix metallopeptidase 25)
- MPPE1 (metallophosphoesterase 1)
- MRPS12 (mitochondrial ribosomal protein S12)
- MTCL2 (microtubule crosslinking factor 2)
- MTRF1L (mitochondrial translation release factor 1 like)
- NEK1 (NIMA related kinase 1)
- NOS1 (nitric oxide synthase 1)
- NR2F6 (nuclear receptor subfamily 2 group F member 6)
- P2RY4 (pyrimidinergic receptor P2Y4)
- PACS1 (phosphofurin acidic cluster sorting protein 1)
- PAFAH2 (platelet activating factor acetylhydrolase 2)
- PAPPA (pappalysin 1)
- PCDH1 (protocadherin 1)
- PCDHA6 (protocadherin alpha 6)
- PDCD2 (programmed cell death 2)
- PDPR (pyruvate dehydrogenase phosphatase regulatory subunit)
- PFDN6 (prefoldin subunit 6)
- PIBF1 (progesterone immunomodulatory binding factor 1)
- PIGL (phosphatidylinositol glycan anchor biosynthesis class L)
- PIP5K1A (phosphatidylinositol-4-phosphate 5-kinase type 1 alpha)
- PPIA (peptidylprolyl isomerase A)
- RBM34 (RNA binding motif protein 34)
- RGS10 (regulator of G protein signaling 10)
- SGTA (small glutamine rich tetratricopeptide repeat co-chaperone alpha)
- SIN3B (SIN3 transcription regulator family member B)
- SIVA1 (SIVA1 apoptosis inducing factor)
- SLC47A1 (solute carrier family 47 member 1)
- SLC9A1 (solute carrier family 9 member A1)
- SREBF2 (sterol regulatory element binding transcription factor 2)
- STX1A (syntaxin 1A)
- SUN2 (Sad1 and UNC84 domain containing 2)
- SUPT6H (SPT6 homolog, histone chaperone and transcription elongation factor)
- TCP11L1 (t-complex 11 like 1)
- TRIM2 (tripartite motif containing 2)
- TUBA3C (tubulin alpha 3c)
- TUSC2 (tumor suppressor 2, mitochondrial calcium regulator)
- USB1 (U6 snRNA biogenesis phosphodiesterase 1)
- VAC14 (VAC14 component of PIKFYVE complex)
- VAV2 (vav guanine nucleotide exchange factor 2)
- ZER1 (zyg-11 related cell cycle regulator)
- ZNF34 (zinc finger protein 34)
- ZNF79 (zinc finger protein 79)

Decreased expression (98):
TDRD1, EHHADH, LRFN3, TMPRSS3, DAP, KIF18A, POU2F1, GBP2, SMPD2, TXLNG, AFF4, MACO1, C1orf159, ZNF639, EFNA3, CWF19L1, LMNB1, PLCG2, CENPQ, RHBDF2, C14orf132, PCSK7, BCL2L2, RPS6KA4, ZNF274,
MGAT1, USP18, ZC3H3, HSPA2, SLC46A3, IREB2, ZNF675, MNS1, ANKS1A, RIBC2, BBS7, PUS7L, KRABD4, FGD6, MBIP, OLFML3, TNRC6B, HMBOX1, ARHGEF26, DNAJC17, CHMP7, POLR3F, CILK1, ZFP30, PMP22,
ISG15, CAMTA1, WDR19, ANKZF1, GCHFR, ACADSB, TCTN1, SFT2D2, LMBR1L, BAP1, CTSK, THOP1, IFI6, FYCO1, GLS2, BAGE, SYCP2, DET1, GLI3, TLCD3A, GPR19, ANXA2P3, SLC25A21, TCEAL1, CUL9,
SETD1B, KIF20A, MGC12488, ZNF227, IRF6, RWDD2A, SLC17A5, MMACHC, CRELD1, NPLOC4, APOD, TP53BP1, HOXC10, METTL25B, EPHA2, FSD1, GPX2, DDX10, STARD13, SIRAL2, SLC20A2, DCPS, MXD3
